PRKCH knockdown 96h A549
Homo sapiens, Enrichr library L1000 Kinase and GPCR Perturbations

Set type: genes differentially expressed after knockdown, knockout, mutation or overexpression of the named gene
Resource: https://clue.io/

Up-regulated or higher (300):
ABCC9, VPS13B, PTPN21, MAML3, SYT12, CADPS, NEU2, NPHP1, PCDH11X, PAK1, CYP2A7P1, RARB, LPAL2, KLHL35, CRYGA, SCN1A, WNT6, HSF2BP, LMOD1, LOC100130331, LINC01558, CDKL3, FER1L4, KCNV1, FCGR1A,
CHRNB4, DBF4B, DDO, TNNI3K, IL36R, OMP, NCAM2, HTR7, GAS8-AS1, CHRNB3, QTMAN, HES2, CAPN10, MAU2, RALYL, HCRT, OPRD1, CFAP410, RASAL2, CACNA1E, MINAR1, RIMS1, PON1, FETUB, OCLM,
ANXA2P1, NDUFAF5, KRT9, IFT54, PRO2964, JPH2, NRL, OPN1SW, MRAS, LOC100130354, ADRA1A, GPR50, ID2B, B3GALT2, PLA2G2E, C8A, TSSK2, NR5A1, NECAB2, CCAR2, CDADC1, PSORS1C1, FNDC8, HCN4, EPB41L4A-DT,
HRH2, CABP1, MAPK4, C22orf31, OR2F1, NR2E3, OR7C1, SCN8A, TRBV10-2, RBPJL, CLOCK, ZNF362, PMFBP1, CAB39L, GRM6, LRIT1, GUCY2D, OR2J2, KIF17, ZNF343, PRELP, ZNF41, LINC00474, TAS2R3, TBX4,
OR2J3, BNC1, RERE, KALRN, TPT1, GRM7, ATF7, ZNF221, FEZF2, ISG20L2, KHDRBS2, RPL7A, RUSC2, TAC3, P2RX2, FOXD2, PPARD, SLC4A5, MIF, CDH9, ABCF1, OR3A2, AVP, BLZF1, MBD2,
PPFIBP1, PRDM16, SP3P, MYCNOS, PRKD1, KIF26B, PDE7B, SPIN2A, RAB40A, SCARB1, GPR21, TP53AIP1, FRMPD4, TAS2R7, SPEG, GJA9, FAM149B1, PGK2, CEP41, TBX1, ZNF460, IFNW1, SIM1, PVT1, SLC28A1,
LOC100130741, COL19A1, CDKL1, MED25, MYO7A, SLC49A3, MYO15A, PCDHA6, ADAM3A, PRAMEF10, MMP27, FBXW10B, BCO1, SEMA3D, PRAMEF12, BPNT1, TBC1D29P, SMAD6, RERGL, H2AP, CRYBG2, PSG11, TRPC4, ADAM18, CRYAA,
GCKR, KCNB2, RAD21L1, HUS1, SACK1E, KCNJ4, LOC100294145, GCK, CDX4, MLYCD, KRT19P2, FOXH1, HOXB8, PCDHA5, CALD1, FLJ20712, GPR32, E2F2, SLC66A3, BCL2L10, INSL6, IL12RB1, SCRN3, DGKQ, TRAV8-3,
PPP1R37, ZFR2, EXOSC1, RSPH6A, AGRP, HLA-DOA, WRNIP1, ZNF154, MYCT1, PSG2, GIPR, FRMD4B, TRMT44, RXFP3, FGF8, NTN3, DRD3, ZNF771, PKDREJ, PRO2012, KRT81, ABCB11, DGCR6L, LY6G6E, SMIM2,
NPVF, TP73, RLBP1, ZNF79, PLEKHA8P1, CAMK2A, TULP1, RAPGEF4, EVI5, H4C7, KIAA1549L, ZNF324, ADCYAP1R1, PLA2R1, ZIC4, GRIK1, C8orf44, TRPC1, MIA2, HOXA6, C14ORF56, GRM5, GBX1, MYO7B, MC3R,
FOXE3, NUMB, RPS24, ASMT, GRM8, MIP, DOT1L, ATRNL1, ATP2B3, WNT1, NPY4R, GJB5, AAMDC, ALX3, GLRA1, MBL1P, RBMXL2, KANK1, SOS2, GPR173, FOXB1, KLK14, DNAJC28, KCNC2, OR3A1,
PRDM11, GUCY1A2, MSR1, FOXL1, PLCH2, HBBP1, GPR25, SIRT4, SLC25A42, ASB1, PSG1, PPY2P, CRYBA2, P2RY4, TMLHE, TACR1, KCNJ9, KDM8, LINC00574, GUCY2F, TAS2R9, GK2, RPS15, PRKACG, ARHGEF15

Down-regulated or lower (300):
ABCA2, ACAP2, ADAMTS7, ADARB2, ADGRL1, AGFG2, AKAP8L, AOC2, ARHGAP11A, ARHGAP33, ARMH3, ATAD3A, ATAD5, ATF6B, ATN1, AVL9, B3GALT1, B4GALNT1, BIRC5, BLVRA, BRF1, BTBD7, BUB1, C10orf95, C13ORF41,
C1QL1, CABP2, CACNA1I, CACNG5, CACYBP, CAMK4, CAPN11, CCDC28B, CCDC85B, CCNK, CD226, CDC25A, CDC25C, CDK2, CENPM, CENPN, CENPO, CEP152, CEP250, CEP55, CEP85, CHRNA10, CHRNA6, CHRNE, CLN6,
CLSPN, CNOT9, CNPPD1, COA1, COQ7, COX15, COX7B, CPSF6, CROCCP3, CRYBB2P1, CTC1, CTDP1, CTLA4, CTNNA1, CUTC, DALRD3, DAZAP1, DCAF15, DCLRE1A, DCLRE1B, DDX28, DEAF1, DLX4, DNAH17, DNAJC9,
DOHH, DSCC1, DTNB, DVL2, E2F1, ELK1, ELK4, EMILIN2, ERBB3, ERCC6L, EVA1B, EXO1, EXOSC9, EZH2, FAM120C, FAM174C, FAM182A, FANCA, FBXO41, FGF23, FGF6, FLJ11292, FNBP1, FOXN1, FOXP3,
FSTL4, FZR1, GAPDH, GFER, GINS3, GLE1, GLI1, GOLGA8G, GPR107, GPR137, GRK1, GTSE1, GUCA1B, H2AX, H2BC15, HAB1, HAUS5, HERC3, HMGB1, HNRNPD, HNRNPF, HOXC11, HOXC13, HPCAL4, HROB,
HSPA8, HTR1D, HTR6, ICMT, IGHG1, IKZF2, IL11, INF2, JPT2, KCNA4, KIAA0509, KIF20B, KIR3DX1, KLHL25, KNTC1, KRR1, LIG3, LIMK1, LMAN2, LMTK1, LOC100129648, LOC100506571, LOC100507619, LOC441601, LOC79999,
LOC80054, LRAT, LRCH4, LRRC37BP1, LRRC75B, LRRN2, LSM14B, MADCAM1, MAFK, MAP3K10, MAP3K12, MAP4, MAP4K2, MAP6D1, MAPK8, MAPK8IP3, MCM5, MCMBP, MNX1, MPP2, MRPS16, MTA2, MUC8, MVB12B, N4BP2L2-IT2,
NCAPH2, NCKIPSD, NEMP1, NFKBIB, NKAIN1, NKX3-2, NOL10, NOL12, NPHP4, NPPA, NRF1, NUP188, NUP50, NUP54, OR52A1, ORC6, OSGEPL1, PBOV1, PCBD1, PCDH1, PDCD11, PDIA2, PES1, PEX1, PEX10,
PEX5, PFKFB4, PHF8, PHGDH, PHTF2, PIDD1, PIGO, PIP5K1A, PKMYT1, PLAAT2, PLK4, PNMA3, POLE, POLG, POLR2D, POM121, POU6F1, PPIA, PPRC1, PQBP1, PSMC3IP, PTCH1, RAB40C, RACK1, RAD51,
RAD54L, RANBP1, RBM19, RBX1, RECQL5, RFWD3, RGS11, RHBDD3, RHO, RIBC2, RMI1, RNF208, RPL35A, RPL9, RPS13, RPS15A, RPS27, RPS7, RRP8, RTEL1, RUNX2, SCN5A, SETD1A, SFI1, SFMBT1,
SFSWAP, SH2D3C, SH3BP1, SIRT5, SLC18A2, SLC25A40, SLC26A6, SLC5A5, SLC68A1, SLC9A3, SLCO1A2, SNW1, SPTLC3, SQSTM1, STIL, STK11, STMN3, TAAR3P, TCOF1, TFAP4, TIMM8A, TLX1, TMEM121, TNN, TNRC6B,
TOP3A, TRAF2, TRIM17, TRIM3, TRIM62, TTC21B, TTLL3, UBIAD1, UCP3, UGT8, ULBP1, UNC45A, UNKL, WAPL, WDHD1, WDR55, WNT10B, ZC3H7B, ZDHHC3, ZFP64, ZNF16, ZNF197, ZNF276, ZNF335, ZNF639
